Organism: Homo sapiens
Source: Enrichr library LINCS L1000 Chem Pert
Set type: genes differentially expressed after treatment with a drug or compound
Resource: https://clue.io/

Up-regulated or higher (157):
ACO2, ADCK2, AGO2, AHCYL2, AKAP9, ALAD, AP2S1, APOA1, APOE, ARHGAP33, ARHGAP35, ARL4C, ARL6IP1, ARMC1, ARRB2, ASB4, ASCC1, ATOSB, ATP1B2, ATP2B3, ATP5MJ, B4GALT4, BABAM2, BCLAF1, BMP3,
BNC2, BRAP, C11orf71, CACNA1C, CAPN9, CARMIL1, CBLB, CCDC7, CCKBR, CCNC, CCND2, CCND3, CD180, CD24, CD44, CEBPG, CEP104, CEP68, CHML, CLCNKB, CLIC4, CLU, CMTM6, CNIH4, COLGALT2,
CTBP2, CTRB2, CYP2A6, CYP2E1, DDX28, DDX31, DECR2, DERA, DICER1, DLG1, DNAH6, DNPH1, DOK4, DR1, DTNA, DYNC1LI2, EBF2, EDEM3, EI24, EN1, ENSA, EPS15, EPS8L1, ERG, FBXL12,
FERMT2, FN1, FOXN1, GAPDH, GNG12, GOLGA1, GTF2E2, H4C6, HADH, HAVCR1, HEATR1, HLF, HLTF, HSPH1, HUNK, HUS1, IGHM, IL16, IL6ST, ITGA2B, ITGA5, ITGA6, ITPK1, KARS1, KCND2,
KLHL35, KRT18, LAMB4, LDOC1, LEPR, LHCGR, LOC100508797, LTBR, LYPLA1, MAP2K7, MELK, MIA2, MIIP, MIS18A, MOG, NABP1, NEU2, NFIB, NOP14-AS1, NPR2, NR0B1, NR0B2, NR2E3, NR4A3, P2RY13,
PAGR1, PGRMC1, PNP, PPFIA1, PPIC, PPP2R5D, PRC1, PROM1, PTPRC, PTPRF, PVALB, PVR, RAD50, RNF128, RNF19B, RTN3, SHTN1, SLC11A2, SOX4, SYNRG, TAF1A, TAF4, TAF4B, TBC1D1, TMEM156,
TNFAIP8, TP53BP1, TRIM46, UBE2C, WSB1, ZNF148, ZNF329

Down-regulated or lower (177):
FAM50A HLA-DOA GSTZ1 IL1B ARHGAP33 GRIK5 H3C8 ELK4 FAM184A FAR2 APOBR CROCCP2 FFAR2 UBR5 CD46 CPT2 FHL1 FUT7 EGFR SGCB GOLGA7 CAPZB CYLC1 CNOT7 DSP
VAT1 ADSL CHIC2 PIK3R4 HTR3A CCDC28A CDH6 CHRNG BMP4 CENPM GAD1 PRG4 CDC37 PPIL2 HFE CAB39 ALG13 NPRL2 PPP1R7 PMEPA1 ADIPOR2 CTSE ANK1 ACHE PSMA7
APP GDPD5 ETFB BSDC1 ANKRD10 EGR4 VAPB DCTN4 APPBP2 CADPS IDS CKS2 DNAJC8 CYB5A TSPAN3 DNAI1 FOXF1 PRR15L SF1 SLITRK2 AHI1 VPS28 G0S2 OXSM GPX7
FBXW12 BST1 BACH1 PCM1 ALG5 EHD3 ATP6V0E1 DIAPH3 AGFG1 FOXH1 MAT2A EBP COQ8A DBH BHMT CALM1 ADM DMAC2L DHRS9 HCN2 RUVBL1 COG4 KCNJ5 MYO10 PPP1R17
CSNK1A1 DUSP1 CYP4A11 CXCL1 GART HGSNAT FAM13A ADNP DLG5 RGS5 IGLV6-57 COX11 NRAS EDNRB HIVEP2 RERGL ACTL8 CAMSAP2 HDGFL3 GATA3 FPR3 TRIB3 SLC35A1 CCNL2 HLA-C
TRIB1 MAP4K4 CLTC HCN4 FLOT1 EDAR TDRD3 GRIN1 CCZ1 CD47 NTRK2 CASP3 PBX1 CREM CTBP2 ARF1 ASIC2 EHD1 DUSP4 AQP5 ELAVL1 AKR1C1 DBI GPATCH3 TFDP1
ESRRG CYP39A1 TBX2 LAGE3 ADGRG2 MSH6 NR1I2 CCDC33 FZD8 SUMO2 DKK3 DDX3X INPP5D ACOT7 B4GALT5 TNFRSF4 CROCC JADE2 CX3CR1 EBNA1BP2 GAPVD1 GPD2 FOXG1 UBQLN3 RITA1
ZNF324 CCDC40

Set: CPC007 A375 6H-BRD-K84203638-10.0
